CPC019 HCC515 6H-BRD-K96076993-10.0
Homo sapiens, Enrichr library LINCS L1000 Chem Pert

Set type: genes differentially expressed after treatment with a drug or compound
Resource: https://clue.io/

Up-regulated or higher (76):
- ACTL7B (actin like 7B)
- AK2 (adenylate kinase 2)
- AKAP8L (A-kinase anchoring protein 8 like)
- AKAP9 (A-kinase anchoring protein 9)
- ALDH3A2 (aldehyde dehydrogenase 3 family member A2)
- ALDH4A1 (aldehyde dehydrogenase 4 family member A1)
- ANKRD10 (ankyrin repeat domain 10)
- AOX1 (aldehyde oxidase 1)
- AP2S1 (adaptor related protein complex 2 subunit sigma 1)
- APEH (acylaminoacyl-peptide hydrolase)
- APOBEC3A (apolipoprotein B mRNA editing enzyme catalytic subunit 3A)
- ARSD (arylsulfatase D)
- ATP6V1E1 (ATPase H+ transporting V1 subunit E1)
- AURKA (aurora kinase A)
- BATF (basic leucine zipper ATF-like transcription factor)
- BSPRY (B-box and SPRY domain containing)
- C5 (complement C5)
- CALU (calumenin)
- CCDC30 (coiled-coil domain containing 30)
- CCL25 (C-C motif chemokine ligand 25)
- CD44 (CD44 molecule (IN blood group))
- CDC27 (cell division cycle 27)
- CDC42 (cell division cycle 42)
- CDK10 (cyclin dependent kinase 10)
- CDK11A (cyclin dependent kinase 11A)
- CEP104 (centrosomal protein 104)
- CHD8 (chromodomain helicase DNA binding protein 8)
- CLEC16A (C-type lectin domain containing 16A)
- COPS8 (COP9 signalosome subunit 8)
- COPZ2 (coat protein complex I subunit zeta 2)
- CORO1A (coronin 1A)
- CYLD (CYLD lysine 63 deubiquitinase)
- CYP1A2 (cytochrome P450 family 1 subfamily A member 2)
- DGCR11 (DiGeorge syndrome critical region gene 11)
- DICER1 (dicer 1, ribonuclease III)
- DSG2 (desmoglein 2)
- DSN1 (DSN1 component of MIS12 kinetochore complex)
- ECEL1 (endothelin converting enzyme like 1)
- ECH1 (enoyl-CoA hydratase 1)
- FAH (fumarylacetoacetate hydrolase)
- FNBP1 (formin binding protein 1)
- GALNT11 (polypeptide N-acetylgalactosaminyltransferase 11)
- GART (phosphoribosylglycinamide formyltransferase, phosphoribosylglycinamide synthetase, phosphoribosylaminoimidazole synthetase)
- GHITM (growth hormone inducible transmembrane protein)
- GOLGA2 (golgin A2)
- GTF2E2 (general transcription factor IIE subunit 2)
- H4C11 (H4 clustered histone 11)
- HNF4G (hepatocyte nuclear factor 4 gamma)
- HOMER2 (homer scaffold protein 2)
- HSP90B1 (heat shock protein 90 beta family member 1)
- HSPH1 (heat shock protein family H (Hsp110) member 1)
- IGFBP1 (insulin like growth factor binding protein 1)
- IGHM (immunoglobulin heavy constant mu)
- ITPR1 (inositol 1,4,5-trisphosphate receptor type 1)
- KLHL21 (kelch like family member 21)
- KXD1 (KxDL motif containing 1)
- MELK (maternal embryonic leucine zipper kinase)
- NOLC1 (nucleolar and coiled-body phosphoprotein 1)
- NOS3 (nitric oxide synthase 3)
- NOX4 (NADPH oxidase 4)
- NREP (neuronal regeneration related protein)
- NRG1 (neuregulin 1)
- OLFML2B (olfactomedin like 2B)
- PHGDH (phosphoglycerate dehydrogenase)
- PPCDC (phosphopantothenoylcysteine decarboxylase)
- PTK2B (protein tyrosine kinase 2 beta)
- PTPRJ (protein tyrosine phosphatase receptor type J)
- RFC2 (replication factor C subunit 2)
- RNF167 (ring finger protein 167)
- SLC19A4P (solute carrier family 19 member 4, pseudogene)
- SORBS3 (sorbin and SH3 domain containing 3)
- STIMATE (STIM activating enhancer)
- TBC1D31 (TBC1 domain family member 31)
- UBE3B (ubiquitin protein ligase E3B)
- UTP14A (UTP14A small subunit processome component)
- ZNF586 (zinc finger protein 586)

Down-regulated or lower (72):
- ABCG1 (ATP binding cassette subfamily G member 1)
- ADAM17 (ADAM metallopeptidase domain 17)
- ADCY9 (adenylate cyclase 9)
- ALDH7A1 (aldehyde dehydrogenase 7 family member A1)
- ALPL (alkaline phosphatase, biomineralization associated)
- ANK1 (ankyrin 1)
- ANK2 (ankyrin 2)
- APIP (APAF1 interacting protein)
- AQP1 (aquaporin 1 (Colton blood group))
- ARHGAP19 (Rho GTPase activating protein 19)
- ARHGAP32 (Rho GTPase activating protein 32)
- ARID5B (AT-rich interaction domain 5B)
- ATF4 (activating transcription factor 4)
- ATP2A3 (ATPase sarcoplasmic/endoplasmic reticulum Ca2+ transporting 3)
- ATP2B1 (ATPase plasma membrane Ca2+ transporting 1)
- BAHCC1 (BAH domain and coiled-coil containing 1)
- BBS4 (Bardet-Biedl syndrome 4)
- BLTP2 (bridge-like lipid transfer protein family member 2)
- BRD3OS (BRD3 opposite strand)
- C2orf72 (chromosome 2 open reading frame 72)
- CACNB1 (calcium voltage-gated channel auxiliary subunit beta 1)
- CAMK2A (calcium/calmodulin dependent protein kinase II alpha)
- CARMIL1 (capping protein regulator and myosin 1 linker 1)
- CCDC15 (coiled-coil domain containing 15)
- CDKN2D (cyclin dependent kinase inhibitor 2D)
- CEP135 (centrosomal protein 135)
- CEP83 (centrosomal protein 83)
- CHAT (choline O-acetyltransferase)
- CHRNG (cholinergic receptor nicotinic gamma subunit)
- CLDN7 (claudin 7)
- CLINT1 (clathrin interactor 1)
- CLN5 (CLN5 lysosomal BMP synthase)
- CMKLR1 (chemerin chemokine-like receptor 1)
- CPNE6 (copine 6)
- CSTF1 (cleavage stimulation factor subunit 1)
- CTRB2 (chymotrypsinogen B2)
- DDX18 (DEAD-box helicase 18)
- DENR (density regulated re-initiation and release factor)
- DNAH3 (dynein axonemal heavy chain 3)
- DNPH1 (2'-deoxynucleoside 5'-phosphate N-hydrolase 1)
- EPHA3 (EPH receptor A3)
- FAM114A2 (family with sequence similarity 114 member A2)
- FASTKD5 (FASTK mitochondrial RNA regulator 5)
- FPGS (folylpolyglutamate synthase)
- GHRHR (growth hormone releasing hormone receptor)
- GNS (glucosamine (N-acetyl)-6-sulfatase)
- GTF3C2 (general transcription factor IIIC subunit 2)
- HFE (homeostatic iron regulator)
- HSD17B12 (hydroxysteroid 17-beta dehydrogenase 12)
- IARS2 (isoleucyl-tRNA synthetase 2, mitochondrial)
- IFNA2 (interferon alpha 2)
- IL16 (interleukin 16)
- IL27RA (interleukin 27 receptor subunit alpha)
- KNG1 (kininogen 1)
- MAPKBP1 (mitogen-activated protein kinase binding protein 1)
- NIPSNAP1 (nipsnap homolog 1)
- PHKB (phosphorylase kinase regulatory subunit beta)
- PLEKHH3 (pleckstrin homology, MyTH4 and FERM domain containing H3)
- PLPP3 (phospholipid phosphatase 3)
- PTPRC (protein tyrosine phosphatase receptor type C)
- RRN3 (RNA polymerase I transcription factor RRN3)
- SMNDC1 (survival motor neuron domain containing 1)
- TCF21 (transcription factor 21)
- TEAD3 (TEA domain transcription factor 3)
- TM4SF1 (transmembrane 4 L six family member 1)
- TMEM109 (transmembrane protein 109)
- TP53BP1 (tumor protein p53 binding protein 1)
- TSPAN3 (tetraspanin 3)
- WIPF2 (WAS/WASL interacting protein family member 2)
- ZNF768 (zinc finger protein 768)
- ZNF821 (zinc finger protein 821)
- ZNF83 (zinc finger protein 83)
